# HIVEP2 KO MOUSE GSE41307 CREEDSID GENE 3094 DOWN

Organism: Mus musculus (genes given as human orthologs)
Source: ChEA3 benchmark signatures
Content: genes that go down after a single transcription factor is knocked out, knocked down or overexpressed (GEO study)

Genes (236):
PJA2, NR1I4, SLC17A6, DCLK1, TUBB2A, FAM131A, MAL, MORF4L2, PRDX5, HSPA8, PTPRN2, MALAT1, EID1, SLC4A10, SNAP47, ZCCHC12, CCN3, CHCHD2, EVI5, RPL8, NTS, ITPR1, RPL22L1, PACSIN2, HPCAL4,
RPL26, HMGCS1, MARCKSL1, FABP7, PNCK, DGAT2, RPS11, RPL19, ST6GALNAC5, NDUFA13, GAS5, RPSA, ELAVL4, ERO1A, CLK1, NDUFB7, ATP5F1A, RPS7, C1QL3, AAMP, IRS1, SEPTIN8, LY6H, ERMN, VSNL1,
GABARAPL1, MANF, CDH11, NDUFS2, PRDM8, SNCA, FEZ1, GABRA1, SERINC1, CHORDC1, NTRK2, MAPK10, VGF, SLC6A15, DDX17, AMD1, NDUFS1, TUBA1A, HSPA5, RPS29, RHEB, GLO1, RPS27A, SHC3, ZWINT,
ARPC2, RNF145, FOLR1, TTR, NME2, RPS26, PPP1CC, NPY, PCP4, TPPP, RFX3, EGR1, DYNC1LI2, NNAT, TPD52L1, RPL35A, SOSTDC1, RPL38, RASGRF2, RPL5, FAM171B, KIF5A, TAFA2, SCAMP1, SPARCL1,
SNHG8, AKR1A1, ATP5PD, NSG2, CADPS2, NDUFA1, DSP, CRYM, AHCYL2, SEPTIN7, PCDH8, BCKDHB, TRIM17, DGKH, RPS5, RPN1, PCBP1, RPS19, HSPD1, FBXL16, BEX2, RAB3A, DNER, MIAT, BEX1,
IGF2, KCNJ13, CPLX1, RPL4, PCSK1N, MSANTD4, TUBA1B, POMP, NR4A1, RGS5, GUCY1B1, PDIA6, HSPA1B, CLIC6, RPL13A, RPS15, RPS21, GNAI1, GPRASP2, TVP23B, PKM, RESP18, ACO2, FAM81A, ENPP2,
PCP4L1, OAZ1, ARL6IP1, GDA, PGRMC1, GNG4, MT3, RPL21, CYC1, SPTAN1, RPL3, ATP1B1, BTBD3, RAPGEF5, GNAL, SLCO1C1, EIF4A2, BEX3, CHD3, MAPK3, RPLP1, CALB1, CHST1, RASL11B, IGFBP4,
HTR2C, RPS23, CNP, ATP5MK, DNAJA1, PVALB, MRFAP1, PRKAR1A, UQCRH, VDAC2, SYT4, ATP5F1B, RPS24, RPL27A, RPL11, CRYAB, KCNMB4, TMEM130, MAGED1, STMN1, DDN, HSP90AB1, SST, GAD1, RPS28,
IGFBP2, OSBPL1A, CCT6A, LXN, ARC, COX6C, SELENOK, MFGE8, KCTD12, NDUFB3, QDPR, TUBB2B, ELMOD1, ATP5MC3, TUBB4A, RPL23, PRMT2, LDHB, ADCY1, PARK7, HOMER2, HPCAL1, NDUFV1, CTNNB1, BHLHE22,
GABRB1, RPL23A, NSMF, HSP90B1, DNAJB1, RPL14, MYL6, PTMA, FOS, TCEAL9, NR4A2
